Gene set: Cabozantinib (S-malate)_CFPAC-1
Species: Homo sapiens
Database: Harmonizome dataset Tahoe Therapeutics Tahoe 100M Perturbation Atlas
Description: Cabozantinib (S-malate) perturbation in CFPAC-1 cell line (Tahoe Therapeutics)
Set type: drug perturbation
Association: gene-drug perturbation associations by differential expression of gene following drug perturbation
Measurement: gene expression by RNA-seq

Increased expression (100):
SPTBN1, SMAD3, EIF1, FNDC3B, RPL23, PTPN14, NAMPT, ARHGAP26, HLA-B, HLA-C, ANKRD11, NRG3, WWTR1, APP, SLC5A3, HLA-A, TOP1, ZNF292, RNF213, KMT2E, JAK1, RAD51B, PDE4D, GBP2, B4GALT5,
NFAT5, ITGB1, RPL4, HSPA8, MYH9, PACSIN2, TMSB4X, STAT1, RPL11, SYNE2, TMEM51, TPT1, ACTG1, USP3, WAC, NRP1, HPCAL1, LRBA, MEF2A, EFNA5, CCNY, APOL2, B2M, FAM13A, FHIP1A,
DHX15, PGK1, RERE, HELZ, OGA, DSCAM, TNIP1, ATP1B1, APLP2, LUC7L3, CLMN, HIF1A, TGM2, SRRM2, GPCPD1, PHF3, NRIP1, IRAK3, LOC112694756, GCLC, RPL19, RPL35A, RICTOR, MARCHF6, CD74,
CD47, TBL1XR1, KIAA1217, ARHGAP12, DDX52, EEF1A1, GABRP, TNFAIP2, CDC73, RPS6, SEMA4B, ADAR, PTMA, RAP2B, HNRNPU, PLAU, RNF149, MGAT5, DPYD, CAMK1D, ITGB8, NPM1, FXR1, DENND4A, UBE2H

Decreased expression (100):
IGFBP3, LAMB3, F3, AKAP12, NDRG1, KRT19, EZR, TANC2, LAMA4, ABL2, FUT8, LMO7, MMP7, GPRC5A, SERPINB1, CD55, PKM, RASAL2, CXCL8, RAB7A, MT1X, GBE1, POTEF, ESYT2, FLNB,
KMT2C, DTNA, PLOD2, MAP1B, SNAPC1, ALCAM, ERRFI1, ZFP36L1, RIOK3, ITGA2, ENO1, LDHA, MAP1LC3B, HSP90AA1, TPM4, PLAT, UBC, BLZF1, HSP90B1, FOSL1, BCAT1, DST, GAPDH, HMGA1, KDM5B,
LAMC2, RCOR1, SACK1A, TRIO, P4HB, PABPC1, DSPP, P4HA1, RABGEF1, GREB1L, JUP, NABP1, NPEPPS, ETS1, EGR1, CALM1, SEC31A, EHBP1, SIPA1L3, HMGA2, ANXA1, CALM2, HDAC9, ANKRD1, AREG,
S100A6, SGMS2, FNIP1, LOC102724023, ABCA1, GRB10, BCAR3, SLC6A14, DHRS9, FRYL, RAPGEF2, STC2, CSNK1A1, VDAC1, PATJ, OSMR, UBA6, SPAG9, ITGA6, ANXA3, SVIL, ZSWIM6, RAB6A, ARHGAP29, S100A11
